# CPC014 A375 6H-s1042-10.0

Organism: Homo sapiens
Source: Enrichr library LINCS L1000 Chem Pert
Set type: genes differentially expressed after treatment with a drug or compound
Resource: https://clue.io/

Up-regulated or higher (42):
- PVR (PVR cell adhesion molecule)
- MNAT1 (MNAT1 component of CDK activating kinase)
- NPM1 (nucleophosmin 1)
- CUL5 (cullin 5)
- ENTREP3 (endosomal transmembrane epsin interactor 3)
- FERMT2 (FERM domain containing kindlin 2)
- ATP2B1 (ATPase plasma membrane Ca2+ transporting 1)
- EPB41L1 (erythrocyte membrane protein band 4.1 like 1)
- AGRN (agrin)
- STX1A (syntaxin 1A)
- TMPO (thymopoietin)
- PVALB (parvalbumin)
- NCR3 (natural cytotoxicity triggering receptor 3)
- AHCYL2 (adenosylhomocysteinase like 2)
- NOTCH1 (notch receptor 1)
- CASP8 (caspase 8)
- DKFZP434A062 (uncharacterized LOC26102)
- NR2E3 (nuclear receptor subfamily 2 group E member 3)
- HUS1 (HUS1 checkpoint clamp component)
- MAP2K2 (mitogen-activated protein kinase kinase 2)
- PDE6G (phosphodiesterase 6G)
- LILRB3 (leukocyte immunoglobulin like receptor B3)
- MEIS3P1 (Meis homeobox 3 pseudogene 1)
- KRT31 (keratin 31)
- PLEKHH3 (pleckstrin homology, MyTH4 and FERM domain containing H3)
- AFF1 (ALF transcription elongation factor 1)
- CDK10 (cyclin dependent kinase 10)
- HUNK (hormonally up-regulated Neu-associated kinase)
- GNG5 (G protein subunit gamma 5)
- NBR1 (NBR1 autophagy cargo receptor)
- EIF4B (eukaryotic translation initiation factor 4B)
- DNTTIP2 (deoxynucleotidyltransferase terminal interacting protein 2)
- TRIM13 (tripartite motif containing 13)
- RTN3 (reticulon 3)
- SLC25A4 (solute carrier family 25 member 4)
- COPS8 (COP9 signalosome subunit 8)
- GRIK1 (glutamate ionotropic receptor kainate type subunit 1)
- MT1G (metallothionein 1G)
- EI24 (EI24 autophagy associated transmembrane protein)
- FBXO9 (F-box protein 9)
- ECEL1 (endothelin converting enzyme like 1)
- AAK1 (AP2 associated kinase 1)

Down-regulated or lower (30):
- ACKR1 (atypical chemokine receptor 1 (Duffy blood group))
- ALX3 (ALX homeobox 3)
- AP1M2 (adaptor related protein complex 1 subunit mu 2)
- AQP1 (aquaporin 1 (Colton blood group))
- ARPP19 (cAMP regulated phosphoprotein 19)
- ASCC3 (activating signal cointegrator 1 complex subunit 3)
- ASCL3 (achaete-scute family bHLH transcription factor 3)
- ATXN7L1 (ataxin 7 like 1)
- BSPRY (B-box and SPRY domain containing)
- CACNB1 (calcium voltage-gated channel auxiliary subunit beta 1)
- CCDC40 (coiled-coil domain 40 molecular ruler complex subunit)
- CD81 (CD81 molecule)
- CDK19 (cyclin dependent kinase 19)
- CDKN2D (cyclin dependent kinase inhibitor 2D)
- CENPM (centromere protein M)
- CORIN (corin, serine peptidase)
- CYP4F11 (cytochrome P450 family 4 subfamily F member 11)
- DAG1 (dystroglycan 1)
- DLK2 (delta like non-canonical Notch ligand 2)
- EHD1 (EH domain containing 1)
- EP300 (EP300 lysine acetyltransferase)
- F11R (F11 receptor)
- GULP1 (GULP PTB domain containing engulfment adaptor 1)
- IGF2R (insulin like growth factor 2 receptor)
- IGHM (immunoglobulin heavy constant mu)
- LINC00574 (long independently transcribed non-coding RNA 574)
- LINC01565 (long independently transcribed non-coding RNA 1565)
- PRSS23 (serine protease 23)
- SMC4 (structural maintenance of chromosomes 4)
- TSPAN6 (tetraspanin 6)
